Organism: Rattus norvegicus
Source: Enrichr library TG GATES 2020
Set type: genes differentially expressed in rat or human cells and tissues after a compound
Resource: https://toxico.nibiohn.go.jp/english/

Genes (174):
Abcg1, Ablim2, Acsf2, Actn1, Adamts7, Adgre1, Adora1, Afg2b, Aif1, Ankrd37, Anxa3, BCL2A1A, C1qa, C1qb, C1qc, Capg, Casp1, Ccdc127, Ccl21, Ccl5, Ccl6, Ccna2, Ccnd1, Cd163, Cd38,
Cd53, Cd5l, Cd63, Cd68, Cd74, Cd86, Cdkl4, Cds2, Cfd, Chsy1, Cklf, Cks2, Clec4a1, Cotl1, Coxfa4l3, Crebl2, Crip1, Crot, Cryz, Csf1r, Csrp2, Cstpp1, Ctla2a, Ctss, Cxcl13,
Cxxc1, Cyba, Ddhd1, Dimt1, Dusp7, Eeig2, Lbp, Enpp5, Fabp4, Fcer1g, Fcgr1a, Fcna, Fgl1, Fgl2, Fmo1, G6pc2, Gas6, Gdf9, Glipr1, Gls, Gmfg, Gngt2, Gpam, Gpatch4, Gpr108,
Gzma, Hck, Hcst, Heatr4, Hey1, Hmox1, Hopx, Hpgds, Icam2, Ifitm1, Ifitm2, Ifitm3, Igsf6, Igtp, Il18bp, Il7, Irak3, Itgb3, Krt79, Leo1, Lepr, Lgals3, Lin7a, LOC100910973, LOC102547700,
Lox, Lpl, Lrg1, Lrrn4, Ltc4s, Ly6e, Ly86, Ly96, Mcpt1, Mest, Mfhas1, Mt2, Mturn, Myo7b, Napsa, Nfkbiz, Nop58, Pdia5, Pf4, Pla2g4a, Plau, Plscr1, Plvap, Ppp1r9b, Prkcz,
Prnp, Prr5, PRSS43, Prtg, Prxl2b, Psmb10, Psmb8, Ptprc, Ptprj, Pycard, Ramp1, Rasgrp2, Rcn1, Rgs10, Rnpepl1, Rps6ka3, RT1-Ba, RT1-Da, RT1-Db1, S100a10, S100a11, S100a8, S100a9, Selenow, Sh3bgrl3,
Slc13a5, Slc1a4, Slco1a6, Spin2b, Spink1, Srrm2, St8sia1, Stat3, Tcf7l2, Tead1, Tfec, Timp1, Tnfrsf9, Tom1l3, Tspan13, Tstd3, Tyrobp, Unc5cl, Wfdc21, Wipf1, Wnk1, Xcl1, Zfas1, Zswim6

Gene list: 28d LNX
